Set: AF-11-IL39_1uM
Species: Homo sapiens
Database: Harmonizome dataset NIBR DRUG-seq U2OS MoA Box Gene Expression Profiles
Description: Dose=1uM, (S)-2-Methyl-1-((4-methyl-5-isoquinoline)sulfonyl)-homopiperazine, PKC Kinase nhibitor;ROCK gene inhibitor targeting PRKACA, ROCK1, ROCK2 (Novartis, 448043)
Link: https://pubchem.ncbi.nlm.nih.gov/compound/448043
Set type: drug perturbation
Association: gene-drug perturbation associations by differential expression of gene following drug perturbation
Measurement: gene expression by RNA-seq

Increased expression (1):
FAU
